Organism: Homo sapiens
Source: Enrichr library HDSigDB Human 2021
Set type: gene signatures collected for Huntington's disease research
Resource: https://www.hdinhd.org/

Genes (555):
DIO2, CNNM1, ATIC, YY1AP1, CD164, PTPRD, ELOVL7, UBQLN4, AGTRAP, MDP1, TULP3, STK32B, GRM5, CLSTN3, WDR53, TRH, ITSN1, SEZ6L, HNRNPC, RAD18, MCEMP1, UBE2L6, HMGN3, SRP19, DET1,
LRP4, FBP2, ALDH5A1, CENPH, ZNF319, NUDT16, MGME1, HPRT1, DNAAF3, PLPP2, NUP50, HNRNPCL1, PELP1, ACSL1, SACK1D, NECAB3, DCTPP1, SMCHD1, ERCC4, MYO1D, CDH22, INSR, ELF2, CMTM7, DTX3,
POLR3A, RAP1GDS1, ECEL1, SLC22A5, ADSL, HNRNPH3, ZCCHC18, ZSWIM8, SSNA1, EBAG9, RPAIN, UBE2J1, B9D1, PMEPA1, SELENBP1, PRDX3, KRT83, SCG2, IFT43, PARL, ORC1, SEPHS1, ALG1, DOP1A, CLCN2,
WTAP, MINDY3, LRRC46, DST, MAPKAPK2, WRAP73, TRIL, FRS2, DGAT1, TACC3, PCBP2, B4GALT6, HIC2, POLDIP3, SYT11, TBC1D25, ABT1, ARMCX1, ZNF414, SETBP1, AMFR, BLOC1S6, FRRS1, GYG1, PALLD,
NCF2, SH3BP1, SGMS2, PRPF3, KCNIP3, SLC38A1, ERI3, CX3CR1, CELF2, DCTN5, PAK2, FRAT2, DCAF1, ZNF346, HSPE1, AKR1B10, MMP24, SLC2A5, MRI1, SYNJ2, RAMP1, OLR1, CFAP97D1, RABEPK, GAREM1,
TAS2R4, ABCA8, FSIP1, PSMG2, TGM2, DCAF17, ZBTB32, TPP1, HEPH, CDK20, KIF9, IRGM, SH3BP5, SH3BGRL, SERAC1, MINK1, MARCHF7, UFSP2, HSPA12A, CNNM3, LRRC40, PGAP1, CDC20, LDB3, RPA1,
DPF1, ST3GAL2, ANK2, VASH1, ISOC2, PARP1, NOCT, SCYL1, FARS2, CD200, PRMT3, AEBP2, TTC32, MKRN4P, HNRNPLL, KLHDC7A, FBXL6, PADI4, MAP3K1, MAP7D2, DCX, POP7, FHL1, ABCB7, S1PR3,
PINX1, WWTR1, SLC22A4, TEKT1, SYT6, SAMD8, RARRES2, SHISA5, ECI2, UFM1, NUDT22, EFHD1, BAIAP3, ZNF580, SLCO1A2, ALG1L2, RHOJ, RP2, NRBP1, NUDT21, B3GALT4, WDR91, ROR2, USP19, ZNF451,
GPR75-ASB3, MMS19, CYCS, RAB27A, SLURP2, SCEL, L2HGDH, SUSD5, PGRMC1, OVCA2, BUB1B, RIOX2, RAD1, ZNF706, TULP1, CHST1, DRAM1, NPC1, UBLCP1, FRAT1, ITIH4, NXT1, OXR1, PARD6G, PPFIA1,
CDC45, RDH13, FBP1, MMACHC, B4GALT5, GABRB1, CEP89, NSFL1C, PARD6A, PLEKHA7, KCND1, ADAM22, RWDD2A, GUSB, PNP, COMP, TOM1L2, SON, THBS4, MAPK8IP2, HIPK3, ANKRD34B, RNF220, MAP3K20, SEMA4G,
RHEBL1, GGACT, TMEM254, OTUD1, DHFR2, AKR1B15, INPP4A, MAP2K6, POLE, AMMECR1, SEC31A, DAZAP2, TOB2, CCNL2, MSRB3, PRKN, RRP8, PGRMC2, CDADC1, PCBD2, WWP2, MT-ND1, RGS1, DEAF1, ODF2,
PDCD11, NAXE, ABCF3, OTOF, KAZN, VNN1, PRPF31, MMP16, ZNF263, METAP1, UGT8, CORO1C, EFEMP2, RLIM, KLHL35, CLEC7A, CBY1, FOXP4, ISLR, HNRNPCL2, GLT1D1, COL15A1, CTDSP1, H2BC5, MAFG,
CFAP45, UMPS, LY6G6E, CHIC2, VTA1, PSMG1, PSMA1, FBXW4, SKP2, GPR155, ELOVL2, MAP1A, LYNX1-SLURP2, GABRG1, TXNDC17, OTUD7A, PDCD6IP, KNOP1, SMPX, RSU1, OSTC, STK4, SPATC1L, PDCD7, SCCPDH,
MSRB1, SRSF10, CELF3, UNC13B, PCYT1B, COMMD6, STAG1, ASB3, HNRNPCL4, TRAPPC5, NUDT18, DMTF1, MAPK8IP3, DMXL1, GRIA4, TSC1, SRD5A3, GDPD2, SF1, SIK3, CXADR, NOSIP, DHFR, APEX1, OSBPL10,
CD302, DCUN1D5, CASTOR1, ZNF654, HIF1AN, ARHGAP44, MYOM1, FKBP5, SLC40A1, SMARCB1, TNNI1, PRRC2C, SPAG6, P2RY6, GABRA5, TLR6, SDR39U1, MIF, NEK4, DTWD1, PRR15, SNPH, EPM2A, ARHGAP35, ICOSLG,
SUGT1, SYT10, NFKBIA, ATE1, FRMD6, ZNF593, LGALSL, ZWINT, SPCS3, MT-ATP8, RNASE4, QTRT1, UBA2, TMEM176A, DBN1, AFG2A, PPP2R3C, SOCS6, AKR1B1, RUVBL1, ANLN, CHL1, ZCRB1, DGKE, RNFT1,
PHKA2, MECR, DDX23, ATP6AP2, MAD2L1BP, SRPRB, CORO1B, VAC14, CALY, GLYCTK, TCF12, DLAT, FBXL4, ASF1B, B3GALT5, SMYD3, PPP2R5C, ANK3, ASL, SYT9, GON4L, B4GALT4, EPB41L3, CYCTP, CABLES2,
POLD4, NGB, PEF1, TAF2, GAPVD1, PHF5A, CEP112, RBMXL2, INIP, KRT86, MORF4L2, UCHL5, ZBTB22, SLFN12, S100A14, FMO1, CES1, OBSCN, ADARB2, CEP192, MT-ND5, CRAT, EXO5, NOC2L, MRPL21,
NR4A3, PLXNA1, DNAAF1, CDC37L1, FH, PTPRF, TECPR2, NELFCD, KLHDC2, RALGPS2, CCT4, H2BC13, LOXL3, GEMIN6, MS4A7, USP14, KATNAL2, CADM1, ZBTB43, NUCB2, HRG, PRMT2, NIPAL1, MAGEH1, MACF1,
NDUFS7, ELAC2, MLF1, CDC7, NRN1, PHKA1, CYB5R1, PTBP1, HADH, LAMTOR2, DNAJB7, CES1P1, TF, SCYL2, RAD9A, ATG3, TLR2, VPS35, CTNNBL1, ARL6, GOLPH3, SEPHS2, GFOD2, H1-2, ALDH18A1,
POLG2, PRMT1, CLEC4E, DLD, SMAD9, NOA1, GK2, GLG1, PXK, GIT2, LYNX1, ANAPC1, ADCYAP1R1, SLFN12L, TWSG1, SLC30A3, RECK, SREBF1, OLIG1, LAT2, PCM1, RNPEP, NIPA2, ABCG4, PLEKHA3,
CHRAC1, TSC22D3, KLF13, MFSD2A, PLEC, OSBPL3, ST6GALNAC4, AIDA, TMX1, XPOT, SPPL3, MPLKIP, ING1, HSD17B12, CLCN1, XPNPEP1, CHEK2, NRF1, COMMD9, WDR41, DDI2, KRT81, TMEM50A, ADAT1, TMEM179B,
FKBP10, AIG1, ZCCHC12, PIGN, MKRN1

Set: Up-regulated Soluble Proteins In Cerebral Cortex Of 12 Wk R6/2 Mice PXD004973
